Organism: Mus musculus
Source: Enrichr library RNAseq Automatic GEO Signatures Mouse
Set type: genes differentially expressed between conditions of a GEO RNA-seq study

Up-regulated or higher (250):
Mad2l1bp, Tubb4b, Casz1, Adcy4, Arhgap18, Foxp4, Rprd1a, Csrp2, Atf4, Hacd1, Tifa, Mrtfa, Etnppl, Ttyh3, Cystm1, Pabpn1, Ung, Syt12, Chka, Zfpm1, Chpf, Mef2d, Slc22a3, Zfp36l2, Rnf122,
Nnmt, Septin11, Zfp560, Gm14400, Tnfrsf12a, Pitx3, Mtx3, Sdf2l1, Suv39h2, Dtx4, Mab21l2, Pclaf, Neu3, Chpf2, Helz2, Gtpbp4-ps1, H4c8, Dnajb11, Eps8l2, Rnf2, Star, Gm15950, Inhbc, Sec23a, Smim20,
Pnp, Ralgps2, Pigc, Skap1, Clk3, Nipal3, Pilra, Obp2a, Rhod, Samd4, Spc25, Gm13199, Aqp4, Dnajc12, Rpl5, 4921524J17Rik, Gm14057, C1galt1c1, Snx16, Tent5a, Crem, Cadm1, Gimap9, Fam131c, Ranbp9,
Tmem254, Rest, Eml3, Slc26a11, Tmem86a, Acmsd, Mturn, Fyb2, GM17615, Kif21a, Hapstr1, Tspan9, Ppp1r21, D930048N14Rik, Elovl6, Ccdc157, Crot, Fhip1a, Elovl3, Klhdc3, Saa1, Ttyh1, Pawr, Maged1, Mbd1,
Pdia6, Tmx3, Gm28036, Smg5, Spg21, Gm14741, Dusp3, Trmt9b, Zfp268, Fxr2, Slc60a2-ps2, Kansl2, Btc, Alms1, Cln6, Slc30a3, Zmym3, Zc3hc1, Lrp5, Lamtor3, Rwdd2a, Pdia3, Pgap1, Hsp90b1, Ypel3,
Klf2, Kynu, Zc3hav1, Zfp516, Plin5, Zfp976, Hypk, Hells, Tmed4, Slc17a9, Tmed5, Lmo4, St3gal3, Plagl2, Lyset, Gnpda1, Grpel2, Mss51, Esrp2, Leng8, B3gat3, Tdg, Cxcl1, B4galt3, Gm14137,
Cd37, Prune1, Rbms1, Prmt2ip, Usp31, Tom1l2, Slc25a22, Kctd9, Macir, Zfp703, Mpp2, Itga5, Fkbp11, Necab1, Nsmce3, Plekhg5, Tmppe, Abcb4, St3gal1, Tlcd4, Zfp980, Hsdl2, Srsf6, Vmp1, 6430548M08Rik,
Phf13, Kin, Nfatc1, Calr, S100a9, Gm29394, Tuba8, Gm13233, Rnf145, Lhpp, Ttll12, Cdkal1, Mcm7, Hsp90aa1, Sdf2, Gtpbp2, Derl3, Armcx3, Tmem266, Wdr49, Pcsk7, Igip, Psat1, Pex13, Lat2, Slc7a8,
Fam13b, Rhbdf2, Smim13, Trip13, Zfp692, A4galt, Nod1, Hspb1, Rfc4, Gm45234, Ppl, Lax1, Tnfaip6, Paqr3, Fam241a, Slc6a21, S1pr5, Gm28040, Morf4l2, Mcoln2, Klf11, Agap1, C9, Mapre3, Dennd4a,
Oas2, Mfsd6, Mthfd2l, Mbd6, Adat3, Gas2, Vmn1r65, Kras, Etfbkmt, Ppp2r2d, Pdia5, Smarcd3, Zfp623, Zfp141, Fgf21, Ttyh2, Rab32, Gpr146, Ctnnal1, Asb13, Slc35g1, Srgn, Rnpc3, Tex30

Down-regulated or lower (250):
Erbb4, Serpina3m, Zmat1, Arhgap33, Nemf, Gm14305, BC025446, Map2k6, Lratd2, Slc2a9, Asrgl1, Tmt1a, Rhob, Catsperd, Capn6, Cimip3, Hsd3b3, Spry4, Xxylt1, Rnf125, Ackr3, Fhad1, Ak3, Atic, Gstm3,
Vmn1r-ps107, Pdha1, GM21961, Mylk, Mbl2, Sult1c2, Scly, Klhl25, Glod4, Mfap1b, Afmid, Zfp862-ps, Mpnd, Snap47, Adamts10, Acot13, Col25a1, Astn2, Srbd1, Thrsp, Msmo1, Gm21992, Sult1a1, Gm2606, Fmo1,
Rgs16, Selenbp1, Rrp12, Fkbp5, Thnsl2, Adcyap1r1, Acsm5, Trp53inp1, Chrnb1, Fdx1, Anxa11, Trmt112-ps2, Rbms3, Acacb, Gm11955, Cyp2g1, Bmf, Sec23b, Nipal1, Tmem39a, Gm10163, Olfml1, Gm8325, Ice2, Itm2a,
Gm9923, Col6a3, Dock6, Gstt3, Polr1a, Kank1, Slc9b2, St3gal5, Antxr1, Rab27b, Acad9, Gpx6, Pdk1, Dhrs7, Afg3l2, Meig1, Prok1, Prnp, Vwa5a, Serpina6, Mc3r, Utp20, Ell2, Gng10, Pnma8c,
Chd9, Rad23a, Nqo1, Kxd1, Fam110a, Meis1, Ltbp3, Ccl9, Prg4, Ces2b, Ca5a, Tk1, Srsf7, Gm28661, Hemk1, Nme3, Tmem91, Plscr2, Naaladl2, Gpc4, Slc4a3, Ahnak2, Cebpb, Pctp, Asah2,
Akr1d1, Acsm1, Col6a1, Txndc11, Dglucy, Dnmbp, Gm45140, Gsn, Gamt, Nherf1, D2hgdh, Gadd45a, Esr1, Hnmt, Nos1, Rps4l, Atoh8, Pam, Arhgap26, Eno2, Cacna2d1, Exoc4, Ntpcr, 4933411K16Rik, 9030619P08Rik,
Slc29a1, Parn, Papss2, Nat8f7, Adamts5, Echdc1, Xlr4b, Tcf21, Cdkl4, H3f3b, Coa6, Gm19680, Dpys, Macrod1, Tmem14a, Rsrc1, Creb3l2, Fndc5, Jund, Map2k3, Sbk1, Tnxb, Gm10382, Idua, Fgf9,
Alg2, Ncam1, Dhrs3, Adh1, Stat5a, Evc, Pls1, Slc25a45, GM20425, Gm6166, Tnfsf12, Klhl17, Rras, Zfp973, Aco1, Cyb5a, Banp, Trim7, Sqor, Adgrv1, Teddm2, Keg1, Ahcyl, Lrrc8d, Cnmd,
Clcn2, Prmt2, Cuedc1, Dnajb9, Robo2, Lamb1, Prr5, Pklr, Kcnab1, Slc10a1, Cdo1, Prkn, Cyp2a5, Smyd3, Orm3, Sdc4, Timp3, Yipf1, Pira1, Gstm7, Ppp1r1b, Rab9b, Mamdc2, Klf1, Lin7a,
Dnhd1, Prodh, Tmem220, Rwdd3, Cep85, Dgat2, Atxn1, Mccc2, Bcas3, Bach2, Herpud1, Prps2, Tppp, Igsf10, Smoc2, Zc3h7b, Gm5537, Foxo3, Rnf144b, Rps6ka4, Fmo2, Prob1, Cfap20dc, Brca1, Ubc

Gene set: Rna-Sequencing Liver Overexpressing Mir-30C GSE70352 1
Study: GSE70352
